Organism: Homo sapiens
Source: Harmonizome dataset Carcinogenome Chemical Perturbation Carcinogenicity Signatures
Set type: small molecule perturbation
Association: gene-small molecule perturbation associations by differential expression of gene following small molecule perturbation
Measurement: gene expression by L1000 assay

Increased expression (28):
PPP1R13B, PPARG, AXIN1, SPAG4, STIMATE, GSTM2, CCL2, HBB, POLE2, TRAPPC6A, SLC12A8, POLD4, GPER1, ZNF787, CTSD, ARL4C, DNM1, PCDHA10, METTL2A, TAF5L, RBL1, GNA15, ERI3, ATRNL1, FAAP100,
URB2, PRRG2, TEDC2

Decreased expression (20):
- DNM1L (dynamin 1L)
- TSPAN4 (tetraspanin 4)
- CDKN1B (cyclin dependent kinase inhibitor 1B)
- MTERF3 (mitochondrial transcription termination factor 3)
- SCYL3 (SCY1 like pseudokinase 3)
- YARS2 (tyrosyl-tRNA synthetase 2)
- MT2A (metallothionein 2A)
- RNF34 (ring finger protein 34)
- ERGIC2 (ERGIC and golgi 2)
- POLG2 (DNA polymerase gamma 2, accessory subunit)
- PSMB1 (proteasome 20S subunit beta 1)
- SNX7 (sorting nexin 7)
- TLCD3A (TLC domain containing 3A)
- LRP10 (LDL receptor related protein 10)
- CARMIL1 (capping protein regulator and myosin 1 linker 1)
- PSMC6 (proteasome 26S subunit, ATPase 6)
- GSTZ1 (glutathione S-transferase zeta 1)
- KIFAP3 (kinesin associated protein 3)
- VAT1 (vesicle amine transport 1)
- JARID2 (jumonji and AT-rich interaction domain containing 2)

Gene set: CRCGN017_MCF10A.WT.HP_24H:E24
sodium (e)-4-hydroxy-3-((4-sulfonatonaphthalen-1-yl)diazenyl)naphthalene-1-sulfonate 11.69 um perturbation at 24 h in MCF10A.WT.HP (Carcinogenome)
